# YBX1 (DataSet_04_041)

Organism: Homo sapiens
Source: KnockTF
Method: differential expression after knockdown or knockout of a transcription factor or cofactor; direction is not given

Most changed genes, in the source's order (500):
SELL, GJA9, PDZD2, LCN8, LILRA4, KRT7, PLPP2, IL16, PLCB2, TMPRSS4, FBN3, SLC4A8, FA2H, RNF112, KEL, PHEX, FGF2, MMRN1, KCTD19, GZMM, PPFIA4, HOXB7, FHL1, ARHGEF10, RBM20,
SACK1E, PTGER4, LRRC70, LILRB3, CD101, LRRK1, ADORA1, MAMDC2, CXorf58, KCNK7, GOLGA6B, SULT1C5P, ITGAX, MUC12, TULP2, PDE8B, DUOXA1, KAAG1, BICDL2, PNMA3, EFCAB10, GREM2, RAB40A, FNTB, STC1,
NPPB, PCDHB3, MYH7, NTN5, ILDR1, TRIM55, KRTAP5-10, FAM81A, CC2D2B, GIPR, IYD, LGALS17A, MAFA, RNASE13, YBX1, PFKFB3, TMC8, DPYSL3, CGB7, FPGT-TNNI3K, PCSK5, B3GNT4, LHFPL4, GFAP, C11orf86,
PDX1, COL28A1, PPP1R1A, DUOX1, PSD2, NCAM1, LBH, CACNA1F, PARVB, HSD17B3, TRIM9, IGSF3, TLL2, PAPLN, BACH2, PRM2, COL21A1, HIVEP3, VSTM2L, KCNH3, GRIA1, TAL1, FLJ13224, ARHGEF33, LOC401242,
ARHGAP8, PLEKHA2, PLCH2, CALCRL, PRKX, TNS1, SSBP2, ESPNP, IZUMO1, SOCS3, RASAL1, FAM182A, SLC36A2, SELENOV, TCAM1P, MYO18B, SYN1, TEX14, DSG1, ZP1, KLK2, FSTL5, EGOT, EID3, GGT5,
JPH2, ADAM2, PACRG, MMP23A, COX4I2, CAPN9, FAM13A, RYR1, ZNF418, MT1X, SLC43A3, BFSP1, APC2, C8orf58, CYP7A1, SNX32, LOC154761, IGSF9B, PPEF1, GNAO1, SLC26A4, CD160, TREM1, HOXD3, ENAM,
FBN2, GRIK4, SPARCL1, GABRG1, ANKRD55, ANO5, ADCY5, DOK7, TMEM105, PDCD1, DGCR5, PTAFR, HEY1, DNAI4, ROBO4, KRTAP5-9, IRAG1, SYCP2, LPAL2, PCDH19, CHAC1, LOC613038, BCO2, AQP10, KRT39,
PIK3R3, NTS, ACTN3, HK2, LIPH, GPR155, GDNF, MRAP, PEDS1-UBE2V1, DKK3, IPCEF1, MGAT3, SLIT2, JAKMIP2, CFHR2, CLEC2L, TAS2R10, NOL3, TNFRSF9, SEPTIN3, LINC02875, CYS1, SLC22A15, FANK1, XG,
CCNB3, UGT3A2, C11orf96, VGLL3, SLC25A34, LFNG, FHDC1, MED12L, SPP1, PLAU, EGLN3, POU5F1, CPXM1, AKT3, PLVAP, MDFIC, N4BP3, COL6A3, SLC45A2, FOLR2, ANKK1, ZACN, COL14A1, MEG3, LOC100132215,
SLC12A3, ASB2, NPB, PLA2G4D, ADAMTS16, NOSTRIN, WNT7B, HSPA2, GRAMD1A, MYOF, PCDH1, ATP8B5P, PCDHA11, CMPK2, PDE2A, HAO1, FBXO39, SNAI3, PPP1R13L, MCTP1, ADAMTS10, STRC, PAPPA, APOBEC3D, TUBB1,
IMPG2, SH2D3C, KCNK6, P2RX1, FNDC11, CCDC136, NFATC1, HTR2B, IL33, LEF1, SLC10A4, DENND2A, SLC26A7, SLC16A12, ACMSD, BMP6, FRMD1, LRGUK, TTLL10, EGFLAM, TMEM92, SLC26A9, NCKAP5, NKPD1, NLRP11,
PPIL6, POU3F1, LCE1E, LRRC66, C9orf57, ITGA2, CHST15, LRRC25, GPR146, HLX, PLAC8L1, CLEC18A, CPLX2, ACTN2, TSSK4, PKD2L1, VSIR, HAVCR2, PFKFB4, PLD6, KCND1, SNED1, KIF1A, MFSD2B, RIPPLY1,
PLSCR4, ZNF792, CHAC2, SLFNL1, CES3, CYP26B1, HOXC8, TTPA, ACE, HLA-DPA1, B3GNT8, OR1F1, TGM5, MDFI, GABRR3, CD27, PYY2, ARHGAP23, RNF183, NHLH1, CYP4A11, LAG3, ICAM5, SSPOP, CHRDL2,
DOK1, TIMD4, CPT1C, TSTD1, MIXL1, SERPINE1, PSORS1C3, CYP46A1, CCDC62, PELI2, CNTN4, THRSP, GRM2, AQP4, PPP1R3B, UGT2A1, ZFP91-CNTF, ZHX2, RAB3IL1, SPEG, NRN1, FERMT3, FAM41C, MRGPRX3, CCR6,
ARHGAP45, SCN1B, LY6G5C, TREM2, BNIPL, LAMB3, PRSS53, ISM1, NMI, TRPV3, CLIP3, OCA2, SIGLEC5, PRUNE2, COL9A1, DLX2, BTN1A1, LRRIQ1, NLRP12, CCDC74A, B4GALNT2, KCNE3, MUC1, SORL1, MYO1G,
RGS11, GATA5, PPAN-P2RY11, CRYBB3, SCN4A, PHKG1, CELA3B, KRTAP5-8, UFSP1, CFAP206, MPP2, SYCP2L, RIT1, ZNF890P, CLEC18B, AMPD3, CLRN3, DLX3, APBB1IP, KLC3, GLI1, CD8A, RBM44, RNF24, GC,
LIM2, EFNA3, KDM4C, ACR, PCDHB5, TMC6, MYO15A, ARSI, LNX1, GABBR1, FAM110C, CDHR4, TBC1D3C, ANGPTL4, FRMD4A, COL1A1, MMP25, CAMK2A, ZNF423, TMSB4Y, TPPP3, ATOH7, TUBA8, H2BC7, ABCA7,
NHLRC4, CARD16, DKK1, SLC2A1, GSTA2, ARHGEF37, SIT1, HEATR4, IFI44L, SRPK3, HAL, LCA5L, METRNL, MYLK2, PTGES, S100A9, MAFB, MUC5B, ULBP1, DISP2, ZFYVE28, FCRLB, CCDC110, UCP3, CYC1,
EML1, RNASEL, CDKL1, ITGA2B, TMEM86A, DPEP2, CKMT1A, FBXO32, SEMA4B, ZFR2, FAM13C, NAP1L3, DENND3, SLC1A7, RHOJ, TNFSF14, TEC, PCP2, GABRE, HCG27, DAPK2, NDRG1, GSDMB, SLC16A5, ADH1C,
DCST2, RUNX3, TBC1D30, ITGA10, PEX7, IL12A, ACOT6, PPP2R2C, ADSS1, ATP13A4, CCT6B, PAPSS2, EGFL7, SPINT2, CTRB2, RTN4RL2, DRC3, CDH26, ISM2, MT1G, LCN2, FCHO1, ANKZF1, TBC1D3B, BIRC7
